LJP006 MDAMB231 3H-THZ-2-98-01-10
Homo sapiens, Enrichr library LINCS L1000 Chem Pert

Set type: genes differentially expressed after treatment with a drug or compound
Resource: https://clue.io/

Up-regulated or higher (44):
- ACTA2 (actin alpha 2, smooth muscle)
- AGT (angiotensinogen)
- ASRGL1 (asparaginase and isoaspartyl peptidase 1)
- ASS1 (argininosuccinate synthase 1)
- BHLHE40 (basic helix-loop-helix family member e40)
- CCL20 (C-C motif chemokine ligand 20)
- CHFR (checkpoint with forkhead and ring finger domains)
- CRYL1 (crystallin lambda 1)
- CXCL8 (C-X-C motif chemokine ligand 8)
- DDIT4 (DNA damage inducible transcript 4)
- ENC1 (ectodermal-neural cortex 1)
- ERAP2 (endoplasmic reticulum aminopeptidase 2)
- FOLR1 (folate receptor alpha)
- GNG4 (G protein subunit gamma 4)
- HLA-DPA1 (major histocompatibility complex, class II, DP alpha 1)
- HOXA10 (homeobox A10)
- HOXA11 (homeobox A11)
- HOXC10 (homeobox C10)
- IL32 (interleukin 32)
- KCNMA1 (potassium calcium-activated channel subfamily M alpha 1)
- KRT23 (keratin 23)
- LOC100505650
- MFHAS1 (multifunctional ROCO family signaling regulator 1)
- MICAL2 (microtubule associated monooxygenase, calponin and LIM domain containing 2)
- MMP10 (matrix metallopeptidase 10)
- NCALD (neurocalcin delta)
- NME5 (NME/NM23 family member 5)
- NT5E (5'-nucleotidase ecto)
- PAWR (pro-apoptotic WT1 regulator)
- PCSK1 (proprotein convertase subtilisin/kexin type 1)
- PRR7 (proline rich 7, synaptic)
- PTGS2 (prostaglandin-endoperoxide synthase 2)
- PTPRN2 (protein tyrosine phosphatase receptor type N2)
- RBP1 (retinol binding protein 1)
- RUNDC3A (RUN domain containing 3A)
- SCGB2A1 (secretoglobin family 2A member 1)
- SERPINA1 (serpin family A member 1)
- SERPINF1 (serpin family F member 1)
- SLC6A14 (solute carrier family 6 member 14)
- SNAP25 (synaptosome associated protein 25)
- SNHG32 (small nucleolar RNA host gene 32)
- TFF3 (trefoil factor 3)
- TUSC3 (tumor suppressor candidate 3)
- WSB2 (WD repeat and SOCS box containing 2)

Down-regulated or lower (62):
ACACB, ADIPOQ, ADRB2, ANXA3, AXL, BAMBI, CCNG2, CD24, CD9, CDKN1B, CFD, CHPT1, CILP, CLU, CSRP2, CTNND1, DEPP1, EFEMP1, EFNB2, EMP1, ETV1, FABP4, FAM13A, FZD7, GALNT10,
GATM, GCA, GJA1, GNG11, GSN, HK2, IGFBP6, IGKV1-5, ITGAM, JCHAIN, KDM3A, KRT13, KRT14, LAMB1, NOTCH2, PEG10, PLIN1, PPP1R3C, RAB8A, REEP1, RGS5, RTN1, S100A7, SLC12A2, SMAD3,
SORBS1, STC2, SYNM, TARP, TBX2, TCN1, THAP11, TNS3, TPD52L1, TPSAB1, TUBA1A, UCHL1
